Organism: Homo sapiens
Source: CM4AI KOLF21J CRISPRi Gene Perturbation Atlas, Harmonizome

Up-regulated genes (231):
CPA2, MAPK11, TXNDC8, PCDHGC4, SOAT2, CTRL, MEP1B, SIX6, ART1, SLC6A4, CDH17, HES3, ZKSCAN5, APOA2, ESCO2, CCDC93, MYO16, MRPS10, TMPRSS11D, RPS6KA4, TUG1, TTK, MDFIC2, CFP, KLHL1,
SCN5A, LST1, PSORS1C2, ANGPTL8, GRAPL, ANTKMT, GPR52, PLVAP, CYP2E1, ZNF569, ACY3, NEUROG3, COLEC10, ANG, MT3, ASF1B, UNC45B, PTGER2, RMI2, AWAT1, TM4SF5, GABRA1, CD19, OR14J1, CHAD,
ASPSCR1, LGALS12, SREK1, SPATA25, NGB, GJA10, ASPN, PPM1H, TTI1, ANXA2R, PCDHGA7, ARK2C, CTXND1, GIMAP4, PDCD10, TNIP3, HBG2, CELA2A, NRGN, PEAR1, CIMAP1B, NOTUM, IL22RA1, ATP13A4, USP26,
HIGD2A, MASTL, MSANTD4, APOC4, RAX, OR56B2, KCNT1, CLEC18B, NPIPA8, PLAAT4, MOGAT3, ZPLD1, ARID4B, KIAA1217, SLC30A10, ALDH8A1, PRDM6, DRD2, TBXT, FAM184A, CFAP107, AKR1B15, MUC5B, MBOAT4, WDR93,
SYTL5, CTAGE9, BEND6, PAG1, KLK11, CLDN5, ABCC9, LRRC32, RHAG, PCTP, ABCA8, CD24, METTL8, HTRA4, DDIT4, LRRC36, BTNL8, SH3TC2, PCK1, MARF1, CAMP, DUSP9, S100P, GYS2, C1orf162,
SCARA5, TRIM55, KLRF1, LTV1, H2BC4, TUBB8, DNAJC5B, SLURP2, SMIM31, PRAM1, MYO10, P2RY4, DCAF10, RGS8, SRGN, SMKR1, ZNF519, GJA9, GCNT3, ABCA10, GPR84, CX3CL1, SMPX, CRH, TPTE,
PCDHB12, TBC1D26, CNTFR, PCDHGA4, GMFG, SNX20, CCNA1, FCER2, OC90, ATP5MC1, NPFF, SLITRK6, PTCRA, DNER, NANOS2, CHRM4, OR2J2, SVOP, RGCC, FUT6, IFIT1B, CGB2, PHF21A, OR52N4, LOC124905976,
AGTR1, PSG9, HAUS4, PLXNB1, DUSP22, HNRNPA1, CCDC51, CASQ1, ITGAX, TBC1D3L, GLOD5, MAN1A1, SEMA3G, TREML1, LHB, CEACAM7, MYLK2, PCDHAC1, PCDHB4, BMP3, SLC6A8, TOR1AIP2, COX7A1, PLEKHN1, PAX9,
RCOR1, OTOP2, SLC16A2, JAGN1, PTPN4, SIGLEC9, POLR3A, DFFB, LAMTOR4, UQCRB, CD80, SGCZ, KCNK15, TOPBP1, LRRC63, SMIM17, SFTPB, MYBPC1, CH25H, JAML, BRIX1, TMPRSS11E, F2RL3, CDKN1B, SLC12A3,
TUBA3E, RB1CC1, TSPAN19, BNIP3, ESAM, TCF7L2

Silenced gene: YDJC
